Organism: Homo sapiens
Source: Enrichr library LINCS L1000 Chem Pert
Set type: genes differentially expressed after treatment with a drug or compound
Resource: https://clue.io/

Up-regulated or higher (85):
ABI2, ABI3BP, ACOX1, ALMS1, AMACR, ANAPC5, APMAP, APOBEC3A, APOOL, ARHGAP33, ARHGAP35, ATF2, ATP5PF, ATP6V0A2, ATP6V0C, ATXN2L, BCLAF1, BRCA1, C6orf120, CAMK2B, CAST, CCDC91, CCND2, CD163, CD40,
CEP72, CNOT7, CTH, DNAH3, DTNA, ELAVL4, EN1, F3, FAIM, FBXO24, FGFR4, HAVCR1, HNRNPA3, IGF1R, IL22RA1, IPPK, ITGA8, ITIH3, ITIH4, JUN, KBTBD11, KCND3, KCNK10, KIF22, KLHL27,
NABP1, NEU2, NOLC1, NPHP4, NPRL3, NPY, NRXN3, OGFRL1, OR7A5, PGGT1B, PLA2G2E, PPFIBP2, PPIA, PPP2R5A, PRPF18, PRPSAP2, PTPN2, QPCTL, RENBP, SHTN1, SLC1A4, SLC5A6, SMYD3, SOS2, TAF1D,
TBX10, TCF12, TCF3, TDRD3, TM4SF1, TMEM161A, TMEM165, TRIM13, WDR59, ZWILCH

Down-regulated or lower (137):
- AASS (aminoadipate-semialdehyde synthase)
- ABCC3 (ATP binding cassette subfamily C member 3)
- ACRV1 (acrosomal vesicle protein 1)
- ACTL7A (actin like 7A)
- ACTN2 (actinin alpha 2)
- ADAM23 (ADAM metallopeptidase domain 23)
- ADCY2 (adenylate cyclase 2)
- ADH7 (alcohol dehydrogenase 7 (class IV), mu or sigma polypeptide)
- AGK (acylglycerol kinase)
- AHNAK (AHNAK nucleoprotein)
- ANGPTL2 (angiopoietin like 2)
- ANXA5 (annexin A5)
- AP1M2 (adaptor related protein complex 1 subunit mu 2)
- AP3S2 (adaptor related protein complex 3 subunit sigma 2)
- APAF1 (apoptotic peptidase activating factor 1)
- AQP1 (aquaporin 1 (Colton blood group))
- ARHGAP25 (Rho GTPase activating protein 25)
- ARL15 (ARF like GTPase 15)
- ARRB2 (arrestin beta 2)
- ASB1 (ankyrin repeat and SOCS box containing 1)
- ASGR1 (asialoglycoprotein receptor 1)
- ASGR2 (asialoglycoprotein receptor 2)
- ATP2C1 (ATPase secretory pathway Ca2+ transporting 1)
- ATPAF2 (ATP synthase mitochondrial F1 complex assembly factor 2)
- ATXN7L1 (ataxin 7 like 1)
- B3GALT1 (beta-1,3-galactosyltransferase 1)
- BABAM2 (BRISC and BRCA1 A complex member 2)
- BAD (BCL2 associated agonist of cell death)
- BBS4 (Bardet-Biedl syndrome 4)
- BCAT2 (branched chain amino acid transaminase 2)
- BLOC1S1 (biogenesis of lysosomal organelles complex 1 subunit 1)
- BMS1 (BMS1 ribosome biogenesis factor)
- BRCA2 (BRCA2 DNA repair associated)
- BTC (betacellulin)
- CACNB1 (calcium voltage-gated channel auxiliary subunit beta 1)
- CAPRIN1 (cell cycle associated protein 1)
- CASP3 (caspase 3)
- CBR3 (carbonyl reductase 3)
- CCDC33 (coiled-coil domain containing 33)
- CCDC40 (coiled-coil domain 40 molecular ruler complex subunit)
- CD84 (CD84 molecule)
- CD86 (CD86 molecule)
- CENPC (centromere protein C)
- CEP131 (centrosomal protein 131)
- CHD3 (chromodomain helicase DNA binding protein 3)
- CHTOP (chromatin target of PRMT1)
- CLEC11A (C-type lectin domain containing 11A)
- COL8A1 (collagen type VIII alpha 1 chain)
- COL9A2 (collagen type IX alpha 2 chain)
- COMT (catechol-O-methyltransferase)
- CSPP1 (centrosome and spindle pole associated protein 1)
- CYB561 (cytochrome b561)
- DAP (death associated protein)
- DCP1A (decapping mRNA 1A)
- DCPS (decapping enzyme, scavenger)
- DDX27 (DEAD-box helicase 27)
- DEGS1 (delta 4-desaturase, sphingolipid 1)
- DHRS2 (dehydrogenase/reductase 2)
- DNAJC12 (DnaJ heat shock protein family (Hsp40) member C12)
- DNAJC4 (DnaJ heat shock protein family (Hsp40) member C4)
- DPF2 (double PHD fingers 2)
- DPP6 (dipeptidyl peptidase like 6)
- DPYD (dihydropyrimidine dehydrogenase)
- DSCR4 (Down syndrome critical region 4)
- DSG2 (desmoglein 2)
- EED (embryonic ectoderm development)
- EGFR (epidermal growth factor receptor)
- EIF4EBP1 (eukaryotic translation initiation factor 4E binding protein 1)
- EML3 (EMAP like 3)
- ERC2 (ELKS/RAB6-interacting/CAST family member 2)
- FAM149A (family with sequence similarity 149 member A)
- FBXO5 (F-box protein 5)
- FKBP4 (FKBP prolyl isomerase 4)
- FPR3 (formyl peptide receptor 3)
- GABPB1-IT1 (GABPB1 intronic transcript)
- GDI2 (GDP dissociation inhibitor 2)
- GNG11 (G protein subunit gamma 11)
- HESX1 (HESX homeobox 1)
- HHEX (hematopoietically expressed homeobox)
- HLA-DRA (major histocompatibility complex, class II, DR alpha)
- HNRNPH2 (heterogeneous nuclear ribonucleoprotein H2)
- HOXA11 (homeobox A11)
- HSPH1 (heat shock protein family H (Hsp110) member 1)
- ICAM3 (intercellular adhesion molecule 3)
- IGHM (immunoglobulin heavy constant mu)
- IKBKE (inhibitor of nuclear factor kappa B kinase subunit epsilon)
- IPO13 (importin 13)
- IQCH (IQ motif containing H)
- ITGA6 (integrin subunit alpha 6)
- JMJD6 (jumonji domain containing 6, arginine demethylase and lysine hydroxylase)
- KAZALD1 (Kazal type serine peptidase inhibitor domain 1)
- KLHL21 (kelch like family member 21)
- MEAK7 (MTOR associated protein MEAK7)
- MELK (maternal embryonic leucine zipper kinase)
- NIPSNAP1 (nipsnap homolog 1)
- NNT (nicotinamide nucleotide transhydrogenase)
- OPLAH (5-oxoprolinase, ATP-hydrolysing)
- PAPPA2 (pappalysin 2)
- PLP1 (proteolipid protein 1)
- PLSCR2 (phospholipid scramblase 2)
- PLSCR3 (phospholipid scramblase 3)
- PLSCR4 (phospholipid scramblase 4)
- PLXNA1 (plexin A1)
- PPID (peptidylprolyl isomerase D)
- PRB1 (proline rich protein BstNI subfamily 1)
- PRDX6 (peroxiredoxin 6)
- PSMC6 (proteasome 26S subunit, ATPase 6)
- PSMD2 (proteasome 26S subunit ubiquitin receptor, non-ATPase 2)
- PTK2B (protein tyrosine kinase 2 beta)
- PTPN13 (protein tyrosine phosphatase non-receptor type 13)
- PUM2 (pumilio RNA binding family member 2)
- RAB3GAP1 (RAB3 GTPase activating protein catalytic subunit 1)
- RFPL2 (ret finger protein like 2)
- RNASEH2A (ribonuclease H2 subunit A)
- RPL18 (ribosomal protein L18)
- RXYLT1 (ribitol xylosyltransferase 1)
- SGCB (sarcoglycan beta)
- SIKE1 (suppressor of IKBKE 1)
- SLC22A1 (solute carrier family 22 member 1)
- SLC29A1 (solute carrier family 29 member 1 (Augustine blood group))
- SLC38A6 (solute carrier family 38 member 6)
- SLC3A2 (solute carrier family 3 member 2)
- SOX11 (SRY-box transcription factor 11)
- SPINK2 (serine peptidase inhibitor Kazal type 2)
- SPPL2B (signal peptide peptidase like 2B)
- SRC (SRC proto-oncogene, non-receptor tyrosine kinase)
- SRGN (serglycin)
- SRPK3 (SRSF protein kinase 3)
- SSTR3 (somatostatin receptor 3)
- STAT5B (signal transducer and activator of transcription 5B)
- TFDP1 (transcription factor Dp-1)
- TIMP2 (TIMP metallopeptidase inhibitor 2)
- TMEM267 (transmembrane protein 267)
- TUBB6 (tubulin beta 6 class V)
- WASHC5 (WASH complex subunit 5)
- ZNF586 (zinc finger protein 586)
- ZNF862 (zinc finger protein 862)

Set: CPC020 A549 6H-BRD-K06666320-10.0
